Organism: Homo sapiens
Source: Enrichr library RummaGEO DrugPerturbations 2025
Set type: genes differentially expressed after treatment with a drug or compound
Resource: https://rummageo.com/

Up-regulated or higher (1453):
A1BG, ABAT, ABCA2, ABCA7, ABCC10, ABCC6, ABCC9, ABCG1, ABHD16A, ABHD6, ABR, ABTB1, ACAD8, ACADVL, ACAP1, ACBD4, ACBD7, ACOT8, ACOX1, ACOXL, ACP6, ACSF2, ACSL6, ACSM4, ACTR1B,
ADA, ADAM17, ADAM8, ADAMTS13, ADAMTS19, ADAMTS4, ADCY5, ADCY6, ADD3, ADGRL1, ADPRM, ADSS1, AFTPH, AGAP2, AGPAT4, AGRN, AGTPBP1, AGXT, AHCYL2, AHDC1, AJM1, AK3, AK9, AKAP8L, AKIRIN1,
ALCAM, ALS2, ALS2CL, AMPD2, ANKMY2, ANKRA2, ANKRD13B, ANKRD13D, ANKRD34A, ANKRD42, ANKS1A, ANKS3, ANKZF1, ANO5, ANTKMT, AP1G2, AP2A2, AP5M1, APBB3, APEH, APLF, APLNR, APOE, APOL2, ARFGAP1,
ARHGAP1, ARHGAP27, ARHGAP36, ARHGAP39, ARHGEF28, ARHGEF7, ARIH1, ARL10, ARL16, ARL6IP5, ARL8A, ARMCX1, ARMCX3, ARMH1, ARRDC1, ARRDC4, ARSA, ARSF, ARVCF, ASAH1, ASB7, ASGR1, ASIC1, ASIC3, ASIC4,
ASMTL, ASPHD1, ASPHD2, ASTN1, ATAD1, ATCAY, ATF6, ATG13, ATG16L2, ATG4B, ATOSA, ATOSB, ATP2B4, ATP2C1, ATP6AP1, ATP6V0A1, ATP6V0C, ATP6V1A, ATP7B, AVIL, AZIN2, B3GAT3, B3GNT2, B3GNT4, B4GALNT4,
B4GAT1, BAG4, BBC3, BBOF1, BBS1, BBS12, BCAS3, BCDIN3D, BCKDK, BCL2, BCL2L13, BCLAF3, BCORL1, BEST1, BEX2, BEX4, BFAR, BIN1, BIVM, BKGD, BOK, BRD3OS, BRICD5, BRSK1, BRSK2,
BSCL2, BSDC1, BST2, BTBD8, BTN3A1, BTN3A3, BTRC, C11orf68, C12orf76, C14orf132, C16orf46, C16orf86, C19orf12, C1orf50, C1orf52, C1RL, C22orf23, C22orf39, C2CD4C, C2orf68, C3orf62, C4orf50, C6orf89, C8orf48, C9orf85,
CAB39L, CACNA1B, CACNA1C, CACNB1, CACNG7, CACNG8, CADM2, CADPS, CALCOCO1, CAMK2G, CAMK2N2, CAMTA2, CAPN12, CARD19, CARMIL2, CASKIN1, CASP9, CASTOR1, CASTOR2, CATSPERG, CBY1, CCDC120, CCDC127, CCDC146, CCDC159,
CCDC174, CCDC183, CCDC184, CCDC188, CCDC191, CCDC24, CCDC30, CCDC39, CCDC40, CCDC92B, CCNB1IP1, CCND1, CCNDBP1, CCNL2, CCSER1, CDC16, CDC42SE1, CDIPT, CDK10, CDK20, CDS2, CELF2, CELF3, CELF5, CELF6,
CEND1, CEP126, CERCAM, CERS1, CERS4, CERS6, CFAP119, CFAP184, CFAP263, CFAP36, CFAP43, CFAP44, CFAP53, CFAP61, CFAP65, CFAP68, CFAP69, CFAP77, CFAP95, CHGA, CHGB, CHMP1B, CHPF, CHPF2, CHRNA3,
CHRNA5, CHRNB1, CHRNB2, CHST11, CHST12, CHURC1, CIAO1, CIBAR2, CILP2, CKM, CLASP1, CLBA1, CLCN4, CLCN5, CLCN6, CLDN12, CLDN15, CLDN4, CLEC18C, CLHC1, CLIP3, CLK3, CLN8, CLSTN3, CLUL1,
CLVS1, CNIH2, CNNM2, CNTN1, COA5, COG3, COG5, COPA, COQ10A, COQ10B, COQ6, CORO7-PAM16, CPAMD8, CPNE1, CPT1B, CPT1C, CPTP, CPXM1, CRAT, CREB5, CREG1, CRELD1, CRMP1, CRTC1, CSAG3,
CSNK1D, CSNK1E, CSPG5, CTIF, CTNNA2, CTSF, CTTN, CUL7, CUL9, CYB561D1, CYB5D1, CYB5D2, CYB5R1, CYBA, CYGB, CYLD, CYP26A1, CYSRT1, CYTH1, DAAM1, DBNDD1, DBNL, DCAF4, DCAF5, DCAF8,
DCTN5, DCX, DDO, DDX25, DEDD2, DENND1C, DENND3, DENND6B, DGAT2, DGCR2, DGKB, DGKK, DGKQ, DHRS1, DHRS12, DISP2, DKK3, DMPK, DNAAF3, DNAH1, DNAI4, DNAI7, DNAJA2, DNAJB5, DNAJC16,
DNAJC18, DNAJC28, DNAJC4, DNAJC5, DNAL1, DNALI1, DNER, DOK7, DPF3, DPH3, DPP6, DRC10, DRC3, DRC7, DRP2, DTNA, DTX3, DUSP10, DUSP3, DUSP8, DYNC2I1, DYNC2LI1, DYRK1B, DZANK1, EAF1,
EBF4, EEF1A2, EEF2, EFHC1, EFHC2, EFNA3, EFNB3, EGFL7, EHD3, EIF4A2, ELAPOR1, ELMOD3, EME2, EML2, EML6, ENDOV, ENTREP3, EPB41L1, EPB41L5, EPN2, EPOR, ERCC2, ERGIC1, ERLEC1, ERO1B,
ERP44, ESPN, ETNK2, EVI5L, EXD2, EXD3, EXOC1, EXOC3, EXOC6B, EXOC7, EXTL1, FABP3, FAIM2, FAM110A, FAM120B, FAM131A, FAM131B, FAM13A, FAM161B, FAM171B, FAM174A, FAM219B, FAM227A, FAM229A, FAM47E-STBD1,
FAM53C, FAM8A1, FANK1, FBH1, FBLL1, FBXL15, FBXL16, FBXL17, FBXL2, FBXL20, FBXO2, FBXO27, FBXO41, FBXO44, FBXW11, FBXW9, FCHO1, FCHSD1, FGF14, FHAD1, FIG4, FLII, FMN1, FN3K, FNBP1,
FNDC11, FOXD4L5, FOXO3, FOXO4, FRAT1, FRRS1L, FRS3, FSD1, FSTL3, FSTL5, FUOM, FUT2, FYCO1, FYN, FYRD1, GABARAPL1, GABARAPL2, GAL3ST3, GALNT6, GALR3, GALT, GARNL3, GDAP1L1, GDI1, GDPD1,
GGA1, GGA3, GGT7, GIPR, GKN1, GLB1, GLCCI1, GLI4, GLIS2, GMIP, GNAS, GNAZ, GNG2, GNG7, GNPTG, GOLGA2, GOLGA3, GOLGA6L4, GOLGA7B, GOLGA8B, GOLGB1, GOLM2, GOLPH3L, GPALPP1, GPD1L,
GPR153, GPR155, GPR162, GPR173, GPR22, GPR3, GPR35, GPRIN1, GPRIN3, GRAMD1A, GRINA, GRK1, GRK5, GRN, GSDMB, GSTK1, GSTM2, GTF2IRD2B, GTPBP2, GUCA1ANB-GUCA1A, H2AC19, H2AC25, H2AC6, H2BC15, H2BC21,
H2BC5, H3C13, H4C15, HAGH, HAGHL, HBP1, HCN3, HDAC10, HDAC5, HELZ2, HES7, HEXD, HID1, HIF1AN, HIP1R, HMGXB3, HOGA1, HOMER2, HPS1, HSD11B1L, HSD17B12, HSD17B14, HSD17B6, HYDIN, ICA1,
ICAM2, IDS, IDUA, IFI27L1, IFNGR1, IFT140, IFT20, IFT38, IFT70A, IGBP1, IGSF1, IGSF22, IGSF8, IGSF9, IL17REL, ING4, INO80B, INPP5J, INSIG2, IP6K2, IPO13, IQCE, IQCN, IQSEC3, IRAG2,
IRF6, ISCA1, ISG20, ISL1, ITFG1, ITGA1, ITGBL1, ITIH2, ITIH5, IVD, JAK3, JAKMIP3, JAZF1, JPH3, JPH4, JRKL, JUN, KAT2A, KATNIP, KCNAB2, KCNB1, KCND1, KCNH6, KCNIP2, KCNK9,
KCNN1, KCNQ2, KCTD10, KCTD11, KCTD13, KCTD21, KDM5B, KDM6B, KDSR, KHK, KIAA0232, KIAA0319L, KIAA1328, KIF13B, KIF5A, KIF5C, KIFAP3, KIFC2, KLC4, KLF11, KLF9, KLHDC2, KLHDC8B, KLHL24, KLHL34,
KLHL7, KNDC1, KRABD5, KRTAP5-1, KSR1, L3MBTL1, L3MBTL4, LACTB, LAMA5, LARP6, LBHD1, LCA5, LDHD, LDOC1, LGALS3BP, LIG4, LIMK1, LIN37, LIN7B, LINGO2, LMBR1L, LMBRD1, LMTK1, LMTK3, LOC100288966,
LPAR2, LPCAT4, LRFN3, LRRC10B, LRRC24, LRRC27, LRRC4B, LRRC7, LRRC73, LRRC8D, LRSAM1, LTB4R, LURAP1, LYPLA2, LYRM9, LYSMD4, LZTFL1, LZTR1, LZTS3, MACO1, MADD, MAGED2, MAGED4B, MAGI2, MAN1B1,
MAN2A2, MAN2B1, MAN2B2, MAP1LC3A, MAP1LC3B, MAP3K10, MAP3K12, MAP3K9, MAP7, MAPK11, MAPK15, MAPK8IP1, MAPK8IP2, MAPK8IP3, MAPRE3, MAPT, MARCHF2, MARCHF4, MARCHF9, MARK4, MAST3, MATCAP1, MBD1, MBTPS1, MCAM,
MCF2L, MCF2L2, MCOLN1, MCRIP2, MEAK7, MED15, MED25, MEGF8, MEIS3, MERTK, MFNG, MFSD11, MFSD12, MGAT4A, MGAT4B, MGAT4C, MIA3, MIB2, MICAL1, MICALL2, MICU3, MIEF2, MIF4GD, MIGA1, MINDY1,
MINDY3, MINK1, MKRN1, MLF2, MLLT11, MMP17, MMP24OS, MMP9, MNT, MOAP1, MOB3C, MOGS, MOK, MON1B, MORN4, MORN5, MOSMO, MPND, MPP2, MRNIP, MRTFA, MTFR1L, MTHFR, MTMR9, MTURN,
MVP, MXD1, MXD4, MXI1, MXRA8, MYADML2, MYCBP2, MYH15, MYL5, MYO1F, MYO7A, MYPOP, MZF1, N4BP2L1, NACAD, NADSYN1, NALF1, NAPB, NAT14, NAT16, NATD1, NBR1, NCAM2, NCAN, NCDN,
NCKAP5L, NCOA7, NCSTN, NDRG4, NDST2, NECAP1, NECTIN2, NEIL1, NEK9, NEU4, NHERF4, NICN1, NIPAL3, NIPSNAP3B, NISCH, NKIRAS1, NKIRAS2, NLGN2, NLGN3, NLRC3, NME3, NMNAT1, NMNAT2, NOMO2, NOVA2,
NOX3, NOXO1, NPDC1, NPHP1, NPHP4, NPRL2, NRBP2, NSMF, NT5C1A, NTNG2, NUB1, NUCB1, NUMBL, NYAP1, OBSCN, OCEL1, OCLN, OCRL, ODAD3, ODR4, OLFML1, OPRL1, OPTN, ORAI3, ORMDL1,
OSBPL2, OSBPL7, OSCP1, OTUD5, OTUD7A, PABPC1L, PACRG, PACS2, PALM, PAQR6, PARD6A, PARP6, PARP8, PBXIP1, PCBP3, PCDH15, PCDHA1, PCDHA10, PCDHA8, PCDHB10, PCDHB4, PCDHGC4, PCED1A, PCMTD1, PCMTD2,
PCNX2, PCSK1N, PCSK4, PCSK7, PDK2, PDXDC1, PER1, PEX10, PEX19, PEX5, PEX6, PGAM2, PGAP6, PGLS, PGPEP1, PHKG2, PHLDB3, PHOSPHO2, PHTF1, PHYHIP, PIANP, PICK1, PIGQ, PIK3IP1, PIK3R2,
PINK1, PIP4K2C, PIP5K1C, PIP5KL1, PIRT, PISD, PITPNA, PKD1, PKHD1, PKMYT1, PLA2G15, PLA2G4C, PLAAT3, PLCXD2, PLD2, PLD3, PLEKHA1, PLEKHA3, PLEKHG5, PLEKHM1, PLPPR2, PLPPR3, PLPPR5, PLSCR3, PLTP,
PLXNA3, PLXNB3, PNCK, PNKD, PNMA2, PNMA3, PNMA8C, PNPLA2, PNPLA6, PNPLA8, PNRC1, POFUT2, POLG2, POLI, POLL, POLR1D, POMGNT1, POMT1, PORCN, PPFIA3, PPFIBP2, PPIL6, PPM1J, PPM1N, PPOX,
PPP1R13B, PPP1R16B, PPP1R21, PPP2R2D, PPP2R5B, PPP6R2, PRAF2, PRAP1, PREPL, PRKCG, PRKCSH, PRKCZ, PRKN, PRMT2, PRNP, PROB1, PRR29, PRR5, PRRT1, PRRT3, PSEN1, PSEN2, PSENEN, PSKH1, PSPN,
PTDSS1, PTGER1, PTPRCAP, PTPRH, PTPRM, PTPRN, PTPRN2, PTPRR, PTPRS, PYY, QPCTL, R3HDM4, RAB11FIP5, RAB24, RAB26, RAB2B, RAB39B, RAB3A, RAB3D, RAB40B, RAB5A, RAB5B, RAB6B, RAB7A, RABAC1,
RABGAP1, RABL2A, RABL2B, RAI2, RALGDS, RAMAC, RAMP3, RAP1GAP2, RASGRP2, RASSF4, RASSF7, RB1CC1, RBCK1, RBKS, RBM5, RBMXL2, RECQL5, REEP2, REEP6, RELA, RELL2, REM2, REPS2, RETREG2, RFNG,
RFTN1, RFX5, RGL2, RGL3, RGPD1, RGS14, RHBDD2, RHBDL1, RHOF, RHOQ, RHOXF1, RHPN1, RIBC1, RIC3, RIPOR1, RNASET2, RNF103-CHMP3, RNF11, RNF123, RNF167, RNF170, RNF208, RNF215, RNF224, RNF41,
RNMT, ROGDI, RPL17-C18orf32, RPS6KC1, RPS6KL1, RRAD, RSAD1, RSPH3, RSPH4A, RTL8C, RTN1, RTN2, RUNDC1, RUNDC3A, RUNDC3B, RUSC2, RUSF1, RWDD2A, RXFP2, RYR2, SALL2, SAMD10, SAMTOR, SARAF, SARM1,
SAXO2, SCAMP5, SCAP, SCART1, SCG2, SCG5, SCGB1D1, SCOC, SCRN2, SDCCAG8, SEC24C, SEC31B, SEMA3B, SEMA4G, SEMA6C, SERAC1, SERINC1, SERINC2, SERINC3, SERPINA5, SERPINI1, SERTM2, SESN3, SETD3, SEZ6L2,
SFRP1, SFTPA2, SFXN3, SGSH, SGSM2, SGSM3, SH2B1, SH2D3C, SH3BGRL2, SH3BP5L, SH3GLB2, SHANK1, SHC1, SHC2, SHFL, SIAE, SIDT2, SIGIRR, SKIC2, SLAIN1, SLC12A5, SLC12A9, SLC15A3, SLC16A13, SLC17A5,
SLC22A17, SLC25A23, SLC25A30, SLC26A11, SLC26A6, SLC27A1, SLC27A5, SLC2A4, SLC2A6, SLC33A1, SLC33A2, SLC35C1, SLC35D2, SLC35G5, SLC38A10, SLC39A13, SLC41A1, SLC41A2, SLC43A2, SLC44A2, SLC44A3, SLC44A5, SLC45A1, SLC45A4, SLC4A11,
SLC50A1, SLC5A2, SLC67A1, SLC7A14, SLC7A4, SLC8A2, SLC8A3, SLC9A7, SMARCA2, SMIM1, SMIM10L2B, SMIM14, SMIM28, SMIM29, SNAI3, SNAP29, SNAP47, SNCA, SND1, SNPH, SNX22, SNX32, SOCS5, SPAG6, SPAM1,
SPATA2L, SPATA31F1, SPCS3, SPEF1, SPEG, SPIN3, SPIRE2, SPMAP2, SPMIP8, SPPL2B, SPRED3, SPRN, SPTBN4, SS18L1, SSH3, STAP2, STARD3, STAT2, STK16, STK36, STK4, STMN4, STX12, STX16, STX1A,
STX1B, STX3, STX4, STX5, STXBP5, SUDS3, SUFU, SUGP2, SULT1C4, SULT4A1, SUN1, SUOX, SUPT7L, SVOP, SYBU, SYN1, SYNGR1, SYNGR2, SYNGR3, SYNJ2BP, SYP, SYT1, SYT12, SYT17, SYT3,
SYT4, SYT5, SYT9, SYTL3, SYTL4, SYVN1, TAMALIN, TAOK2, TAX1BP1, TBC1D14, TBC1D17, TBC1D20, TBC1D25, TBC1D3L, TBCK, TCAF1, TCAP, TCEA2, TCEAL1, TCF25, TCTA, TDRP, TECPR1, TECPR2, TERF2IP,
TFDP2, TGFB1, THAP4, THBS3, TICAM1, TIMM10B, TLCD3B, TM2D1, TM7SF2, TM9SF2, TMC4, TMEM102, TMEM120A, TMEM120B, TMEM129, TMEM130, TMEM132A, TMEM134, TMEM150A, TMEM151A, TMEM167B, TMEM169, TMEM175, TMEM182, TMEM184B,
TMEM191C, TMEM198, TMEM205, TMEM225B, TMEM232, TMEM245, TMEM25, TMEM255A, TMEM272, TMEM38A, TMEM43, TMEM53, TMEM59L, TMEM63B, TMEM63C, TMEM67, TMEM74B, TMEM80, TMEM86A, TMEM88, TMEM8B, TMEM91, TMEM9B, TMOD1, TMUB2,
TNFAIP1, TNFRSF25, TNFSF4, TNK1, TNK2, TNNI3, TOM1L2, TOR1B, TP53BP1, TP53INP1, TP53INP2, TP53TG3F, TPD52L2, TPGS1, TPRG1L, TPST2, TRAPPC14, TRAPPC2, TRAPPC6A, TRIM37, TRIM4, TRIM46, TRIM54, TRIM62, TRIM73,
TRO, TRPT1, TRPV1, TSC2, TSC22D3, TSC22D4, TSGA10, TSHZ2, TSKU, TSLP, TSNAXIP1, TSPAN10, TSPAN17, TSPAN18, TSPAN2, TSPAN31, TSPAN7, TSPYL2, TTBK1, TTC12, TTC14, TTC19, TTC3, TTC39A, TTLL1,
TTLL11, TTLL3, TTLL9, TUFT1, TUSC2, TUSC3, TVP23C-CDRT4, TXNDC16, TXNIP, TYW2, UBAC2, UBE2H, UBE2Q1, UBOX5, UBTD1, UBXN4, UCN, UFM1, ULK1, UNC119, UPK2, UPRT, USH2A, USP20, USP35,
VAMP2, VAMP3, VASP, VAT1, VEGFA, VMA22, VMAC, VPS11, VPS33B, VPS37D, VPS39, VPS9D1, VSTM2A, VTN, WASF3, WBP1, WBP1L, WBP2, WDR11, WDR19, WDR26, WDR37, WDR45, WDR59, WDR5B,
WDR86, WFS1, WHR1, WIPI1, WNT6, WSCD1, YIF1A, YIPF1, YIPF2, YIPF3, YIPF4, YPEL2, YPEL5, ZBTB22, ZBTB4, ZBTB46, ZBTB47, ZBTB49, ZCCHC12, ZDBF2, ZDHHC11, ZDHHC21, ZDHHC24, ZDHHC7, ZDHHC8,
ZDHHC9, ZER1, ZFAND3, ZFHX2, ZFP41, ZFTA, ZFTRAF1, ZFYVE1, ZFYVE21, ZFYVE27, ZHX3, ZIM3, ZKSCAN1, ZKSCAN5, ZNF133, ZNF181, ZNF211, ZNF222, ZNF233, ZNF266, ZNF276, ZNF277, ZNF284, ZNF302, ZNF320,
ZNF324, ZNF33B, ZNF358, ZNF365, ZNF420, ZNF44, ZNF446, ZNF497, ZNF512, ZNF550, ZNF555, ZNF558, ZNF580, ZNF581, ZNF599, ZNF605, ZNF655, ZNF687, ZNF692, ZNF778, ZNF791, ZNF843, ZNF862, ZNF875, ZSCAN26,
ZSWIM3, ZSWIM8, ZYX

Down-regulated or lower (310):
B3GNT5, LSM11, RAVER1, DCP2, FZD1, RPP30, STT3B, SUZ12, CHPT1, MPG, WWP2, GABPB1, HNRNPU, SERTAD4, GJD3, THRAP3, PHLPP1, SEPTIN11, PIR, NUP153, SMC3, FARP1, MPHOSPH9, RNASE3, SNTB2,
LMNB2, GOLIM4, HAPLN1, DHCR24, PDE4D, NRDC, CEP57, STK39, RASL11B, SIX2, CBX5, PMEPA1, ACSL3, LBR, DEK, SUN2, H2AZ2, EFHD1, LMCD1, ITGA4, TNPO3, RACGAP1, MBNL1, IGDCC3, TENM3,
PTEN, MBOAT1, ADAM9, UGDH, CNKSR3, GABRQ, KITLG, SLC25A24, SS18, NEDD1, SENP1, NFIB, GLRX2, RABL3, EXOSC10, SPATS2L, ABHD5, INPP5F, LRIG3, MMP12, CHD3, HNRNPF, DDX46, MAP4K4, CAND1,
PDS5A, RORB, QKI, CDK2, RAI14, PPP1CA, CREB1, MAGEC2, PCGF6, ARHGEF26, HP1BP3, MYO10, ANP32E, MCM7, USP46, IMPDH1, HECW2, CFL2, TUBB, VSNL1, AKAP12, APAF1, ZC3H4, SNAI2, PLAUR,
TUBB6, NEMP2, CENPO, PLS3, KIF20B, ARHGAP28, TCF7L2, LRIF1, HUNK, KIF14, SCAF11, ETV1, RASA3, PAPSS2, LPGAT1, GAREM2, EMP2, RDX, NSD2, SLC1A4, ADCY8, PCBP1, LYPD6B, SIRPA, RBM28,
KPNB1, BCAT1, SPNS1, SH3TC2, SOAT2, SKA2, SF3B1, POLR1F, CTCF, DHX15, GPD2, SZRD1, EML1, KCNK5, TBX18, SPARC, NFYC, ILF3, ITPKB, BEND3, DENND6A, PAXIP1, PSMD11, SOX18, EIF4G2,
NUDT4, CENPN, ADNP2, RMI1, TP73, PPY, PHTF2, INAVA, CDKN2C, SLC1A5, PDS5B, CTDSPL2, RNF168, ERBIN, HNRNPUL1, SLK, SEMA5A, CPSF2, PTBP1, LAMA1, CHAMP1, UBL4A, NUP50, LIMD1, KHSRP,
STAG2, LIMS1, ZNF569, STK24, TYW3, LRRC58, E2F7, NIN, AMMECR1, TPM3, SEPTIN7, FSCN1, LYPD6, ARL6IP1, CARHSP1, BAALC, SLC36A4, LIN9, NCAPD2, GUSB, SMPD4, NUP160, UBE2E3, PLCE1, DYRK2,
PALMD, BAZ1B, MAN2A1, ETV4, HNRNPK, BARD1, UNK, DDX39A, BTN1A1, BICC1, STIL, POGLUT3, INTS7, ZNF664, ABCD3, ADGRA2, OLFML3, WDR82, KLHL8, F8A1, XPOT, TUBGCP4, MCMBP, MBNL3, LONP1,
CASP2, WSB2, PRRX2, HNRNPH1, MFHAS1, HERC5, GNB4, NHLRC2, SMAD4, API5, CHDH, NUP54, VOPP1, CDC27, RBM26, GNPNAT1, RAB33B, PDLIM1, TOPBP1, MORC4, HNRNPDL, TRIM28, SCARA3, RAD23B, GPSM2,
ECT2, IRX5, DAZAP1, FN1, STOX1, NRF1, ALG9, NRM, TPM4, PTPRG, CBR3, ST6GAL2, TBC1D1, HAUS8, NETO2, CDC7, RAD21, BRD1, ERLN, ARF6, AP1S2, MTX3, SLC8A1, GUCY1A2, DCTD,
NDE1, MAT2B, FAF1, IRS1, MANEA, GABPA, TRIM24, IGFBP6, IL32, ETS1, BMAL2, MCUB, LSM14A, WWC2, ZIC1, MTMR2, ZBTB14, KDM2B, MDM2, PCDH18, ZNF566, CDKN1B, SPA17, SOAT1, ANKRD33B,
TUBG1, APPL1, RHNO1, ADI1, DIAPH1, DPY19L1, LRRCC1, SF1, HNRNPR, TBC1D4

Gene list: GSE216273,GSE216292 14 V 2 PALBOCICLIB HUMAN
Study: GSE216273, GSE216292
